# Ivabradine (hydrochloride)_SNU-423

Organism: Homo sapiens
Source: Harmonizome dataset Tahoe Therapeutics Tahoe 100M Perturbation Atlas
Set type: drug perturbation
Association: gene-drug perturbation associations by differential expression of gene following drug perturbation
Measurement: gene expression by RNA-seq

Ivabradine (hydrochloride) perturbation in SNU-423 cell line (Tahoe Therapeutics)

Increased expression (100):
- VIM (vimentin)
- FN1 (fibronectin 1)
- UGCG (UDP-glucose ceramide glucosyltransferase)
- PLIN2 (perilipin 2)
- AHNAK (AHNAK nucleoprotein)
- FTH1 (ferritin heavy chain 1)
- ENO1 (enolase 1)
- BNIP3 (BCL2 interacting protein 3)
- PGK1 (phosphoglycerate kinase 1)
- NAMPT (nicotinamide phosphoribosyltransferase)
- SPARC (secreted protein acidic and cysteine rich)
- BASP1 (brain abundant membrane attached signal protein 1)
- HSP90AB1 (heat shock protein 90 alpha family class B member 1)
- VCAN (versican)
- COL6A3 (collagen type VI alpha 3 chain)
- ACTG1 (actin gamma 1)
- LDHA (lactate dehydrogenase A)
- PARP14 (poly(ADP-ribose) polymerase family member 14)
- C3 (complement C3)
- SERPINE1 (serpin family E member 1)
- MYH9 (myosin heavy chain 9)
- RPL23 (ribosomal protein L23)
- HIF1A (hypoxia inducible factor 1 subunit alpha)
- ZMYND8 (zinc finger MYND-type containing 8)
- EIF4A1 (eukaryotic translation initiation factor 4A1)
- RPS3 (ribosomal protein S3)
- TMSB4X (thymosin beta 4 X-linked)
- YBX1 (Y-box binding protein 1)
- PTMA (prothymosin alpha)
- ANXA2 (annexin A2)
- CSDE1 (cold shock domain containing E1)
- RNF213 (ring finger protein 213)
- HLA-B (major histocompatibility complex, class I, B)
- CADM1 (cell adhesion molecule 1)
- RPL4 (ribosomal protein L4)
- EEF2 (eukaryotic translation elongation factor 2)
- MYL6 (myosin light chain 6)
- TPM4 (tropomyosin 4)
- EXT1 (exostosin glycosyltransferase 1)
- IFI6 (interferon alpha inducible protein 6)
- CTNNB1 (catenin beta 1)
- PABPC1 (poly(A) binding protein cytoplasmic 1)
- PPP1R15A (protein phosphatase 1 regulatory subunit 15A)
- RPS12 (ribosomal protein S12)
- CALR (calreticulin)
- RAI1 (retinoic acid induced 1)
- NPEPPS (aminopeptidase puromycin sensitive)
- PCBP2 (poly(rC) binding protein 2)
- EDIL3 (EGF like and discoidin domains 3)
- SCD (stearoyl-CoA desaturase)
- COL1A2 (collagen type I alpha 2 chain)
- THBS2 (thrombospondin 2)
- FBXO32 (F-box protein 32)
- SDC4 (syndecan 4)
- RB1CC1 (RB1 inducible coiled-coil 1)
- HNRNPA1 (heterogeneous nuclear ribonucleoprotein A1)
- ABCA1 (ATP binding cassette subfamily A member 1)
- ANKS1B (ankyrin repeat and sterile alpha motif domain containing 1B)
- RPS4X (ribosomal protein S4 X-linked)
- IFITM1 (interferon induced transmembrane protein 1)
- FAM20C (FAM20C golgi associated secretory pathway kinase)
- YWHAZ (tyrosine 3-monooxygenase/tryptophan 5-monooxygenase activation protein zeta)
- THBS1 (thrombospondin 1)
- ZNF292 (zinc finger protein 292)
- EIF4B (eukaryotic translation initiation factor 4B)
- ITM2B (integral membrane protein 2B)
- APP (amyloid beta precursor protein)
- B2M (beta-2-microglobulin)
- P4HA1 (prolyl 4-hydroxylase subunit alpha 1)
- PAG1 (phosphoprotein membrane anchor with glycosphingolipid microdomains 1)
- TXNIP (thioredoxin interacting protein)
- ADAR (adenosine deaminase RNA specific)
- FLNB (filamin B)
- APLP2 (amyloid beta precursor like protein 2)
- HLA-A (major histocompatibility complex, class I, A)
- RPL3 (ribosomal protein L3)
- SQSTM1 (sequestosome 1)
- THRAP3 (thyroid hormone receptor associated protein 3)
- FTL (ferritin light chain)
- POTEF (POTE ankyrin domain family member F)
- RPL37A (ribosomal protein L37a)
- RPS20 (ribosomal protein S20)
- MXI1 (MAX interactor 1, dimerization protein)
- USP9X (ubiquitin specific peptidase 9 X-linked)
- RPL35A (ribosomal protein L35a)
- IFITM3 (interferon induced transmembrane protein 3)
- MMP2 (matrix metallopeptidase 2)
- NPM1 (nucleophosmin 1)
- GBP2 (guanylate binding protein 2)
- MCL1 (MCL1 apoptosis regulator, BCL2 family member)
- DENND5A (DENN domain containing 5A)
- LOC102724023 (glutamine amidotransferase class 1 domain containing 3B)
- CDC27 (cell division cycle 27)
- PRELID2 (PRELI domain containing 2)
- ENO2 (enolase 2)
- FOSL1 (FOS like 1, AP-1 transcription factor subunit)
- LIMA1 (LIM domain and actin binding 1)
- BZW1 (basic leucine zipper and W2 domains 1)
- PPP1CB (protein phosphatase 1 catalytic subunit beta)
- UBR4 (ubiquitin protein ligase E3 component n-recognin 4)

Decreased expression (100):
- GAPDH (glyceraldehyde-3-phosphate dehydrogenase)
- SPAG9 (sperm associated antigen 9)
- AGAP1 (ArfGAP with GTPase domain, ankyrin repeat and PH domain 1)
- DCBLD2 (discoidin, CUB and LCCL domain containing 2)
- CD44 (CD44 molecule (IN blood group))
- KCNMA1 (potassium calcium-activated channel subfamily M alpha 1)
- NAV2 (neuron navigator 2)
- MAGI2 (membrane associated guanylate kinase, WW and PDZ domain containing 2)
- MSN (moesin)
- RPS6 (ribosomal protein S6)
- VCL (vinculin)
- TRIO (trio Rho guanine nucleotide exchange factor)
- RPS2 (ribosomal protein S2)
- SLC38A2 (solute carrier family 38 member 2)
- FRMD4A (FERM domain containing 4A)
- GBE1 (1,4-alpha-glucan branching enzyme 1)
- HIVEP2 (HIVEP zinc finger 2)
- HMGA2 (high mobility group AT-hook 2)
- IQCJ-SCHIP1 (IQCJ-SCHIP1 readthrough)
- INTS6 (integrator complex subunit 6)
- ZSWIM6 (zinc finger SWIM-type containing 6)
- CDH13 (cadherin 13)
- TGFBI (transforming growth factor beta induced)
- GPC6 (glypican 6)
- CLTC (clathrin heavy chain)
- BICC1 (BicC family RNA binding protein 1)
- KYNU (kynureninase)
- TANC2 (tetratricopeptide repeat, ankyrin repeat and coiled-coil containing 2)
- NABP1 (nucleic acid binding protein 1)
- MORF4L2 (mortality factor 4 like 2)
- PITPNC1 (phosphatidylinositol transfer protein cytoplasmic 1)
- JMJD1C (jumonji domain containing 1C)
- IMMP2L (inner mitochondrial membrane peptidase subunit 2)
- HNRNPA2B1 (heterogeneous nuclear ribonucleoprotein A2/B1)
- AKAP12 (A-kinase anchoring protein 12)
- ELL2 (elongation factor for RNA polymerase II 2)
- PDE10A (phosphodiesterase 10A)
- TFPI (tissue factor pathway inhibitor)
- NDRG1 (N-myc downstream regulated 1)
- GLIS3 (GLIS family zinc finger 3)
- SIPA1L1 (signal induced proliferation associated 1 like 1)
- ADAM12 (ADAM metallopeptidase domain 12)
- IER3 (immediate early response 3)
- GOLGA4 (golgin A4)
- GOLGB1 (golgin B1)
- GFPT2 (glutamine--fructose-6-phosphate transaminase 2)
- KMT2E (lysine methyltransferase 2E (inactive))
- RAB7A (RAB7A, member RAS oncogene family)
- SMURF2 (SMAD specific E3 ubiquitin protein ligase 2)
- STC1 (stanniocalcin 1)
- TAOK1 (TAO kinase 1)
- CALM2 (calmodulin 2)
- RHOBTB3 (Rho related BTB domain containing 3)
- CPEB4 (cytoplasmic polyadenylation element binding protein 4)
- RPS24 (ribosomal protein S24)
- NAV1 (neuron navigator 1)
- SNX9 (sorting nexin 9)
- TMEM132D (transmembrane protein 132D)
- PPARD (peroxisome proliferator activated receptor delta)
- TIMP2 (TIMP metallopeptidase inhibitor 2)
- FNIP1 (folliculin interacting protein 1)
- ATP2B1 (ATPase plasma membrane Ca2+ transporting 1)
- SEPTIN9 (septin 9)
- UBC (ubiquitin C)
- TEAD1 (TEA domain transcription factor 1)
- SMYD3 (SET and MYND domain containing 3)
- HERC4 (HECT and RLD domain containing E3 ubiquitin protein ligase 4)
- IGFBP3 (insulin like growth factor binding protein 3)
- ZBTB38 (zinc finger and BTB domain containing 38)
- EIF4G2 (eukaryotic translation initiation factor 4 gamma 2)
- FBXL7 (F-box and leucine rich repeat protein 7)
- SDK1 (sidekick cell adhesion molecule 1)
- ETS1 (ETS proto-oncogene 1, transcription factor)
- ABL2 (ABL proto-oncogene 2, non-receptor tyrosine kinase)
- VMP1 (vacuole membrane protein 1)
- RBM39 (RNA binding motif protein 39)
- RPL38 (ribosomal protein L38)
- LAMP2 (lysosome associated membrane protein 2)
- FMN1 (formin 1)
- FUS (FUS DNA/RNA binding protein)
- NEDD4L (NEDD4 like E3 ubiquitin protein ligase)
- TAPBP (TAP binding protein)
- EGFR (epidermal growth factor receptor)
- PAPPA (pappalysin 1)
- PRKCA (protein kinase C alpha)
- MAP1B (microtubule associated protein 1B)
- CTSD (cathepsin D)
- ARHGAP5 (Rho GTPase activating protein 5)
- PALLD (palladin, cytoskeletal associated protein)
- ARIH1 (ariadne RBR E3 ubiquitin protein ligase 1)
- EFNA5 (ephrin A5)
- ZFAND3 (zinc finger AN1-type containing 3)
- FBXO11 (F-box protein 11)
- MARCKS (myristoylated alanine rich protein kinase C substrate)
- KLHL24 (kelch like family member 24)
- TPT1 (tumor protein, translationally-controlled 1)
- ERO1A (endoplasmic reticulum oxidoreductase 1 alpha)
- RPS6KA3 (ribosomal protein S6 kinase A3)
- ANO6 (anoctamin 6)
- KTN1 (kinectin 1)
